Set: 7d MXS
Species: Rattus norvegicus
Database: Enrichr library TG GATES 2020
Set type: genes differentially expressed in rat or human cells and tissues after a compound
Resource: https://toxico.nibiohn.go.jp/english/

Genes (79):
Ak4, Akr1d1, Akr7a3, Ammecr1l, Angptl4, Anxa3, Aopep, Asphd1, Asrgl1, Aurka, Baz1a, Bcl6, Bub1, Ccdc77, Clic2, Crebzf, Dcn, Dnajb9, Dpt, Dusp1, Dynlt3, Ednra, Eva1a, Gadd45g, Glyatl2,
Gse1, Gsta3, Gstt1, Gstt3, Hmmr, Kif20a, Klf3, Knstrn, Lpin1, Lss, Lum, Med13, Mettl15, Myc, Nceh1, Nenf, Nr3c1, Pdcd4, Pde4b, Phlda3, Pkp2, Pnn, Pnrc2, Prc1, Rabgef1,
Rapgef5, Rell1, Rimoc1, Rt1-ec2, Sephs2, Sgk1, Skil, Slc13a5, Slc16a6, Slc17a3, Slc25a25, Slc34a2, Smc2, St6galnac4, Sult2a6, Sumf1, Tbc1d8b, Tle1, Tm7sf2, Tmem106b, Tprn, Trib3, Trim25, Tsc22d1, Ubd,
Ube2h, Ugt2b1, Xk, Zfp318
